TADA2A
Homo sapiens, Harmonizome dataset LINCS L1000 CMAP CRISPR Knockout Consensus Signatures

transcriptional adaptor 2A. Many DNA-binding transcriptional activator proteins enhance the initiation rate of RNA polymerase II-mediated gene transcription by interacting functionally with the general transcription machinery bound at the basal promoter. Adaptor proteins are usually required for this activation, possibly to acetylate and destabilize nucleosomes, thereby relieving chromatin constraints at the promoter. The protein encoded by this gene is a transcriptional activator adaptor and has been found to be part of the PCAF histone acetylase complex. Several alternatively spliced transcript variants encoding different isoforms of this gene have been described, but the full-length nature of some of these variants has not been determined. [provided by RefSeq, Oct 2009] (NCBI Entrez Gene Database, 6871)

Link: https://ncbi.nlm.nih.gov/gene/6871
Set type: gene perturbation
Association: gene-gene associations by differential expression of gene A following perturbation of gene B
Measurement: gene expression by L1000 assay

Increased expression (248):
LTF, TNFSF10, SSBP2, CRYAB, PDZK1IP1, BHLHE41, KRT14, PTHLH, LCN2, IFI27, C3, MMP7, CXCL5, GABRP, ATF3, CEACAM5, H2AC6, IKBKE, RELB, RPS4Y1, SOX9, OPTN, CYP1B1, DLK1, ANXA1,
SLPI, CFB, ALOX5, ACAT2, SELENOP, TRIM29, CPE, IFI16, TCN1, MYBPC1, KRT23, KLK10, SYNM, PUF60, GALC, DPYSL3, KRT7, CXCL1, IL15, DEPTOR, NEBL, KLK6, NIBAN1, LGALS3BP, AQP1,
TSPAN8, NTRK2, CXCL12, CXCL14, KCNJ16, SPARC, LOXL1, CD74, ZBED2, RND3, RGS5, MX1, SRGN, JAG1, IFIT3, KRT17, LPAR6, FXYD5, ISG20, BIRC5, ZFP36L2, CLIC5, LAMC2, HERC6, ALOX5AP,
MUC5B, CXCL8, VWA5A, LXN, KIF20A, CX3CL1, CLDN10, SUPV3L1, CXCL10, IFRD2, MAL, CNOT4, IFI6, H2BC5, SRPX, CYBB, HBB, PADI2, CCL20, BICC1, PROM1, TIMM9, CARMIL1, TRIM22, TSPYL5,
IL32, NPAS2, TNFAIP3, MAP7, IFIT1, CYBA, GRB7, WWC1, TADA2A, DEFB1, SLC22A4, CEACAM1, DNAJB1, EVI2A, GPX2, CHI3L2, BIRC3, FRMD4B, MDK, BIN1, GPRC5A, IKZF1, IL1B, SERPINA1, HCLS1,
TFF1, PLAUR, RCBTB2, SALL2, IL2RG, XK, VWF, BTG2, IFI44, FGF1, UPP1, NRCAM, RFTN1, HSPA6, NRIP3, C1orf54, LIG1, ASF1B, CXCL13, PSMB8, ZC3H12A, GPC3, ABLIM1, IL1RN, DDX11,
ALDH1A1, CD53, MMP10, AMIGO2, MT1X, CAPG, SIRPA, SH3TC1, AGTR1, PIK3IP1, LBH, FXYD3, TNFRSF21, CCNA2, LIF, SPRY1, PELI1, CDKN1A, KRT15, CSGALNACT1, RUNX3, PLAAT4, CHAC1, BBOX1, BPGM,
RNASEH2A, REEP1, HERC5, LGALS13, AQP3, MVP, PDLIM4, BRCA1, TNIP1, CSF2RB, B3GNT1, HPGD, PAFAH1B3, EGR1, MYO1C, AURKB, COL1A2, LY96, CYB5R2, RSAD2, RRAD, NEFH, CEBPA, CALB1, ARHGEF12,
AZGP1, HLA-DQA1, LRRN3, DCHS1, CXCL11, DHFR, PFKFB3, SP110, MAN1C1, SLN, NTS, RBM34, BCL3, CDKN2C, SLC7A7, PLN, CD48, MUC16, MET, CDCA3, CA2, COX7A1, HNRNPA3, SLC2A5, VEGFA,
PHLDA1, KCTD12, EPHA2, CRABP1, COL3A1, TRIP6, LIMK2, LAMA4, CD200, HBEGF, ICAM2, MYRF, SSPN, ITGAV, FAM107A, LPAR1, GIMAP4, PITX3, HMGB1, RARRES1, S100P, NLRP2, DNAJC6

Decreased expression (201):
GAPDH, POLG2, USP7, SERPINB2, HMOX1, GUSBP3, TIMP3, SRSF1, XIC, GADD45A, BEX1, TFPI2, ALDH3A2, EMP2, RALA, CD99, BCHE, TOX3, GLUL, S100A8, NEAT1, PLAAT3, PCP4, TMSB15A, PHACTR2,
LONP2, S100A11, PCLAF, MAP1LC3B, DSP, FTH1, IMPA2, STC2, KRT5, HMGB3, DDIT3, GLRX, ARHGEF2, FASN, PLK2, SFN, SRSF10, ASNS, MT1E, DCK, PEG10, CBX1, HSPB1, GALNT1, CSTA,
STK26, KLHL23, ENPP1, IGF1R, TIPARP, TUFT1, RPL10, S100A9, PTK2B, CEBPB, MIR22HG, HTRA1, SMURF2, NOTCH2NLA, PFKL, NBPF10, SLIT2, CALD1, KIF14, SAT1, BIK, HSPA1A, UGT2B15, SLC38A1, EXPH5,
TFF3, PANK3, RGS4, CCN2, DUSP5, S100A12, UGT2B17, CXADR, RBL2, GPR137B, TGFA, KLK11, BTG1, CX3CR1, ADIRF, TACSTD2, LPCAT1, CAMKK2, EIF4G1, NPC1, PERP, TXNIP, SLC27A5, ALDH7A1, PPBP,
RUFY3, MICAL2, PTGS2, TOB1, KLHL24, PENK, AKAP12, GOLGA8A, ENO2, CASP2, SQSTM1, RGS2, IL1A, NPIPB3, GTF2I, AMOTL2, CPT1A, AP1S2, ZNF652, TENT5A, JUNB, RAD23B, TM4SF1, SERPIND1, ARL6IP1,
PNN, SERPINF1, GTF2H2B, BMERB1, SLC39A6, BRD2, TPD52L1, CREBZF, CAPZB, HDAC9, F2R, CNTN1, DUSP14, LMNB1, FNDC3B, KLF3-AS1, CYB5A, ADAM10, GRK2, ANXA3, HOXC6, PRDX2, DNAJB2, MICB, COLEC12,
H2AZ1, ADAM8, MYLIP, PRR11, NUSAP1, VTCN1, VKORC1, CGA, RHOB, CYFIP2, ATP6V1C1, MFAP3L, RAB9A, CENPX, ID2, INHBA, SLC30A1, TNFRSF10B, WASL, ANXA6, HACD3, SDC4, KLK5, SCAMP1, RCN2,
TUBB2A, DSG2, IGF2R, KIF5B, SGK1, TIMM22, MINK1, LGALS3, ENC1, ESR1, CSAD, S100A10, G0S2, CAPN1, MCM3AP-AS1, CIT, PMAIP1, GSTA4, RPA3, REV3L, MT1G, AKAP9, HPR, ITGAM, SFTPB,
PRC1
